# CPC006 A375 6H-rottlerin ncgc00025228-11-9.68

Organism: Homo sapiens
Source: Enrichr library LINCS L1000 Chem Pert
Set type: genes differentially expressed after treatment with a drug or compound
Resource: https://clue.io/

Up-regulated or higher (11):
PTK2B, ASRGL1, MAIP1, JUN, SMNDC1, CCL25, ACTG1, UBQLN2, BMP10, DLEC1, TCERG1

Down-regulated or lower (4):
- GABRR2 (gamma-aminobutyric acid type A receptor subunit rho2)
- PPID (peptidylprolyl isomerase D)
- PTPN13 (protein tyrosine phosphatase non-receptor type 13)
- TGM1 (transglutaminase 1)
